Organism: Homo sapiens
Source: Harmonizome dataset LINCS L1000 CMAP Chemical Perturbation Consensus Signatures
Set type: small molecule perturbation
Association: gene-small molecule associations by differential expression of gene following small molecule perturbation
Measurement: gene expression by L1000 assay

Increased expression (174):
PARP4 ZNF609 ZNF385D EMP3 AQR DNMBP ENTREP3 PLCE1 TNC PDCD11 HYDIN ARL4C NIBAN1 PI15 EFEMP2 INTS9 WWC3 NFX1 CD177 CAPN2 NOLC1 CPA3 LAMC1 ZC3H4 SNX1
HMGA2 C11orf21 RRP1B PIP4K2A IGFALS TRAM2 C2CD3 ACLY ZNF395 TTLL5 BARX1 KDM4C CHD1L LARP4B SNTB2 SLC46A3 HSPB1 UBR4 MAPK14 S100B EXOSC10 TMEM131 COLGALT2 SPTBN5 CORO2B
FZD2 DOCK2 SLC27A2 PDE8A CES3 ESPN LRP5L SLF2 FARSA PIGR BMS1 AHNAK LETM1 MS4A2 FNDC3B ACSM3 IL1RAPL1 TPBG CNOT1 BIN2 PRRC2B CCL18 MVB12B PDE6B TFPI2
TAPBPL PLEKHA4 SACS ANGPTL7 PTK2 NME4 SMAGP GUCA2A PLEKHB1 HLA-DQA1 ARMH3 CDC42BPA APOBR TGFA DPAGT1 DRC9 ZMYND8 CCDC25 NPY1R NUP205 KRT1 LPXN STEAP1B CERS2 SLC52A1
HAS2 MYOF DEFA6 RAB36 TEX261 EIF6 NUP98 FABP3 TRPV2 CDC14B DNAI4 LY6G5C IDE SIK2 PTCD2 NEO1 KCNJ5 MMS19 PIGG KIF13B PLAAT4 TRRAP ROM1 ZZEF1 KCND1
RACK1 ABCG2 MLEC A4GALT IGFBP6 ITGB1 SLCO2A1 DLG5 FMO4 ARHGEF6 RARB SYNE3 TNS2 TRO THAP11 CRTC3 RXRG DLG1 ATP2B4 ARHGAP15 MYO10 PDE1B HPS1 TLX1 LITAF
NEK9 RGS19 TAL1 ARHGAP19 SALL1 NOL6 AP3B1 ANXA1 ADGRE5 SRRM1 ABCC5 ANKRD17 KCNJ15 SLC22A13 SRSF4 IPO9 ARHGEF40 PTGDR MOGS ZC3HAV1 FBN2 RFX5 KLRG1 SULT1B1

Decreased expression (203):
HSP90B2P ITGB5 STK25 GMNN TMEM106B VPS4B UBE2W TMEM168 RAB2A UBE2D1 OSBPL8 VCPKMT CBR1 CEP15 PTBP2 MGAT1 RAB5A ATG4B NDUFA5 TFAP2A MTERF4 ACTL6A HACD2 CYP3A5 SPAG16
ZC2HC1A PDLIM5 DEDD E2F1 ENC1 ETS2 OLR1 STX1A CGREF1 TM4SF5 HPRT1 VAPA HPCAL4 CAPZA2 AGFG1 GOLT1B GCH1 TAF11 PASK SPTBN2 ABI1 FMR1 SCN3B CPNE3 SAR1B
PSMG1 NHS KRT23 CDC73 PDLIM3 PRKAA1 HCFC2 WASL CASP3 IMPA1 ICOS GAPDHS CHODL CIRBP BSN CSGALNACT2 PLCB1 PLK3 ZCCHC10 ACRV1 DKKL1 ZNF200 MAPK1IP1L PSMC6 RAE1
COXFA4 NRBF2 MIA3 NAA50 GPR17 PCLO RGS7 CDH13 ACTL6B RNF139 ATP6AP2 TMPRSS4 GUSB MGMT SMCP PPP2R5C PRELID3B GMFB COIL MANSC1 COL10A1 LIN7C SUN1 FASTKD3 TMEM267
COMP PMPCB TYW2 SYN1 AHR TSG101 RAB17 CKM ARHGEF3 RB1CC1 F5 SOS2 SLC25A46 BLZF1 ASS1 RFK CACNA1D HESX1 AP1AR RMDN1 TMX1 MICU2 USP1 ZNF223 STUM
ATP5PB C5orf22 C1D DECR1 TDG GSTM3 ATP2B2 DENR MYOM1 HPS5 CYP51A1 CRNKL1 KLK11 CLEC7A BTBD8 MTDH SPAG1 NOL4 GPR19 DAAM1 MYT1L SPAST LAT2 ANTXR1 TCAF1
ZNF468 CCK COX4I1 THBS1 ERGIC2 SS18L1 ZFPM2 ACSL4 SKAP2 SLC25A16 PIN1P1 NAPG MED6 CNIH1 ICA1 RDH11 MYL12A LAMTOR3 CRCT1 EIF4E2 ERH ENY2 KCND2 TMEM9B COX7A1
IFRD1 SNED1 HPSE RNF7 LRRC8E CBX3 YIPF4 ARL4A GADD45G PCNA CCNG2 SLC25A32 ZFAND6 FARP2 B3GALT2 CACNG4 N4BP1 PSMG2 APOA1 SHOC2 MYL2 DMAC2L TIPRL RWDD2A ST6GALNAC5
ARL15 LAPTM4A ACSL1

Gene set: BRD-K76558091
